Organism: Homo sapiens
Source: Enrichr library LINCS L1000 Chem Pert
Set type: genes differentially expressed after treatment with a drug or compound
Resource: https://clue.io/

Up-regulated or higher (94):
KRT12, CDC14B, ZNF821, NOC2L, CPA2, LOC100170939, CHD8, PLXNA1, DYRK2, ZXDB, RASA3, PAFAH1B3, HAVCR1, ACAA2, ITPR2, DCAF11, AOX1, L1CAM, ATP6V0C, IQCH, NCAPD2, APOOL, CLEC7A, AAGAB, MAP2K2,
COX7C, HEXB, BAD, PPP1R14B, FOXD2, ARHGAP33, ADRA2B, ZXDC, RAB11FIP2, PRDM10, NRG2, ZFAND5, DNMT1, PRAMEF11, AIRIM, RPA1, RFPL2, ZSCAN32, CAPRIN1, AVIL, KLRC3, ADAM28, HNRNPR, EIF5A, CCND2,
DTNA, C5, ZNF83, CLEC10A, ALDH1A3, KAZALD1, SFRP1, WASHC3, HNRNPA3, PPID, SERPINB13, RPL18, LOC100508797, PTGES3, TAF6, OAT, HBB, ARHGAP12, ENPP1, IFFO1, RPAP1, KRIT1, LAG3, ATP8A1, ACOX1,
APMAP, BCL2L13, ARHGAP32, NPY, SIKE1, CNOT1, KCND3, TBR1, KRT5, HTT, JUN, KCNH6, NRIP3, RTN3, PTPN13, PRDM16, NQO2, CDC42EP4, METTL4

Down-regulated or lower (76):
- ADCY2 (adenylate cyclase 2)
- ADGRE5 (adhesion G protein-coupled receptor E5)
- ALDOA (aldolase, fructose-bisphosphate A)
- ANKRD36BP2 (ankyrin repeat domain 36B pseudogene 2)
- ARHGAP15 (Rho GTPase activating protein 15)
- ARTN (artemin)
- ASAP3 (ArfGAP with SH3 domain, ankyrin repeat and PH domain 3)
- ASGR2 (asialoglycoprotein receptor 2)
- ASIC2 (acid sensing ion channel subunit 2)
- ATAD3A (ATPase family AAA domain containing 3A)
- ATP6V0E1 (ATPase H+ transporting V0 subunit e1)
- ATRX (ATRX chromatin remodeler)
- AURKA (aurora kinase A)
- BATF (basic leucine zipper ATF-like transcription factor)
- BCAT2 (branched chain amino acid transaminase 2)
- BIN1 (bridging integrator 1)
- BIRC5 (baculoviral IAP repeat containing 5)
- BMP10 (bone morphogenetic protein 10)
- BTF3P11 (basic transcription factor 3 pseudogene 11)
- C6orf62 (chromosome 6 open reading frame 62)
- CAMKK2 (calcium/calmodulin dependent protein kinase kinase 2)
- CDK6 (cyclin dependent kinase 6)
- CHRNG (cholinergic receptor nicotinic gamma subunit)
- CLDN18 (claudin 18)
- CLP1 (cleavage factor polyribonucleotide kinase subunit 1)
- COPZ1 (coat protein complex I subunit zeta 1)
- CORO1A (coronin 1A)
- CROCC (ciliary rootlet coiled-coil, rootletin)
- CRYZ (crystallin zeta)
- CTF1 (cardiotrophin 1)
- CTRB2 (chymotrypsinogen B2)
- CYP51A1 (cytochrome P450 family 51 subfamily A member 1)
- DAP (death associated protein)
- DAXX (death domain associated protein)
- DCAF7 (DDB1 and CUL4 associated factor 7)
- DDR2 (discoidin domain receptor tyrosine kinase 2)
- DICER1 (dicer 1, ribonuclease III)
- DNAAF2 (dynein axonemal assembly factor 2)
- DNAJC24 (DnaJ heat shock protein family (Hsp40) member C24)
- DRD3 (dopamine receptor D3)
- EIF4E2 (eukaryotic translation initiation factor 4E family member 2)
- EIF4EBP2 (eukaryotic translation initiation factor 4E binding protein 2)
- EPOR (erythropoietin receptor)
- ERG (ETS transcription factor ERG)
- FAM53B (family with sequence similarity 53 member B)
- FOXC2 (forkhead box C2)
- FOXJ3 (forkhead box J3)
- FPGS (folylpolyglutamate synthase)
- GABBR1 (gamma-aminobutyric acid type B receptor subunit 1)
- GALNT10 (polypeptide N-acetylgalactosaminyltransferase 10)
- GNAS (GNAS complex locus)
- GOLPH3L (golgi phosphoprotein 3 like)
- GRIN2C (glutamate ionotropic receptor NMDA type subunit 2C)
- H2AC11 (H2A clustered histone 11)
- HSPH1 (heat shock protein family H (Hsp110) member 1)
- IFT74 (intraflagellar transport 74)
- IGF2R (insulin like growth factor 2 receptor)
- IGFALS (insulin like growth factor binding protein acid labile subunit)
- IGHM (immunoglobulin heavy constant mu)
- INPP1 (inositol polyphosphate-1-phosphatase)
- ITGB4 (integrin subunit beta 4)
- KIF22 (kinesin family member 22)
- MTHFD2 (methylenetetrahydrofolate dehydrogenase (NADP+ dependent) 2, methenyltetrahydrofolate cyclohydrolase)
- PPWD1 (peptidylprolyl isomerase domain and WD repeat containing 1)
- PRDM14 (PR/SET domain 14)
- PSMA2 (proteasome 20S subunit alpha 2)
- PTPRK (protein tyrosine phosphatase receptor type K)
- SEC63 (SEC63 protein translocation regulator)
- SLC14A2 (solute carrier family 14 member 2)
- SLC27A3 (solute carrier family 27 member 3)
- TBC1D31 (TBC1 domain family member 31)
- TIMM9 (translocase of inner mitochondrial membrane 9)
- ZNF329 (zinc finger protein 329)
- ZNF586 (zinc finger protein 586)
- ZSCAN12 (zinc finger and SCAN domain containing 12)
- ZYX (zyxin)

Gene set: CPC006 RKO 6H-bibr1532-80.0
